Set: CPC008 PC3 24H-ncgc00242344-01-10.0
Species: Homo sapiens
Database: Enrichr library LINCS L1000 Chem Pert
Set type: genes differentially expressed after treatment with a drug or compound
Resource: https://clue.io/

Up-regulated or higher (27):
- ACAA2 (acetyl-CoA acyltransferase 2)
- ARHGAP12 (Rho GTPase activating protein 12)
- ATP5F1D (ATP synthase F1 subunit delta)
- B9D2 (B9 domain containing 2)
- CAPN10 (calpain 10)
- CCDC106 (coiled-coil domain containing 106)
- DCAF11 (DDB1 and CUL4 associated factor 11)
- ERGIC3 (ERGIC and golgi 3)
- GULP1 (GULP PTB domain containing engulfment adaptor 1)
- HEBP1 (heme binding protein 1)
- HLF (HLF transcription factor, PAR bZIP family member)
- HLTF (helicase like transcription factor)
- ICAM1 (intercellular adhesion molecule 1)
- IFNA2 (interferon alpha 2)
- IFT81 (intraflagellar transport 81)
- IL27RA (interleukin 27 receptor subunit alpha)
- ITGA2B (integrin subunit alpha 2b)
- NPEPL1 (aminopeptidase like 1)
- NR0B1 (nuclear receptor subfamily 0 group B member 1)
- OAT (ornithine aminotransferase)
- OSM (oncostatin M)
- PMEPA1 (prostate transmembrane protein, androgen induced 1)
- PTK2B (protein tyrosine kinase 2 beta)
- REEP4 (receptor accessory protein 4)
- RFC5 (replication factor C subunit 5)
- RPA1 (replication protein A1)
- RREB1 (ras responsive element binding protein 1)

Down-regulated or lower (6):
- AAK1 (AP2 associated kinase 1)
- APMAP (adipocyte plasma membrane associated protein)
- CDC14B (cell division cycle 14B)
- DENR (density regulated re-initiation and release factor)
- DR1 (down-regulator of transcription 1)
- INTS3 (integrator complex subunit 3)
